CPC006 SNGM 6H-manumycin a-9.08
Homo sapiens, Enrichr library LINCS L1000 Chem Pert

Set type: genes differentially expressed after treatment with a drug or compound
Resource: https://clue.io/

Up-regulated or higher (95):
- ACO2 (aconitase 2)
- ADRA1A (adrenoceptor alpha 1A)
- AMACR (alpha-methylacyl-CoA racemase)
- ANKRD10 (ankyrin repeat domain 10)
- ANXA2P1 (annexin A2 pseudogene 1)
- ANXA2P2 (annexin A2 pseudogene 2)
- AP1S1 (adaptor related protein complex 1 subunit sigma 1)
- APEH (acylaminoacyl-peptide hydrolase)
- APOF (apolipoprotein F)
- AQP1 (aquaporin 1 (Colton blood group))
- ARHGAP28 (Rho GTPase activating protein 28)
- ARHGAP33 (Rho GTPase activating protein 33)
- ARHGAP35 (Rho GTPase activating protein 35)
- ASB4 (ankyrin repeat and SOCS box containing 4)
- ASRGL1 (asparaginase and isoaspartyl peptidase 1)
- ATP6V1E1 (ATPase H+ transporting V1 subunit E1)
- BABAM2 (BRISC and BRCA1 A complex member 2)
- BAP1 (BRCA1 associated deubiquitinase 1)
- BAX (BCL2 associated X, apoptosis regulator)
- BEX4 (brain expressed X-linked 4)
- BRCA2 (BRCA2 DNA repair associated)
- BSPRY (B-box and SPRY domain containing)
- CALM3 (calmodulin 3)
- CASP6 (caspase 6)
- CCL25 (C-C motif chemokine ligand 25)
- CDHR1 (cadherin related family member 1)
- CDK10 (cyclin dependent kinase 10)
- CEP57 (centrosomal protein 57)
- CLINT1 (clathrin interactor 1)
- CNGB3 (cyclic nucleotide gated channel subunit beta 3)
- CYP2R1 (cytochrome P450 family 2 subfamily R member 1)
- DCN (decorin)
- DICER1 (dicer 1, ribonuclease III)
- ECEL1 (endothelin converting enzyme like 1)
- EFNA3 (ephrin A3)
- ELAC2 (elaC ribonuclease Z 2)
- EN1 (engrailed homeobox 1)
- ERLIN1 (ER lipid raft associated 1)
- FAM234B (family with sequence similarity 234 member B)
- FBL (fibrillarin rRNA 2'-O-methyltransferase)
- FOSL2 (FOS like 2, AP-1 transcription factor subunit)
- GAS2 (growth arrest specific 2)
- GLRA3 (glycine receptor alpha 3)
- GTF2E2 (general transcription factor IIE subunit 2)
- GYG2 (glycogenin 2)
- HNF4G (hepatocyte nuclear factor 4 gamma)
- HSP90B1 (heat shock protein 90 beta family member 1)
- HSPH1 (heat shock protein family H (Hsp110) member 1)
- IFT22 (intraflagellar transport 22)
- IL16 (interleukin 16)
- ITGA5 (integrin subunit alpha 5)
- LOC100499177
- LOX (lysyl oxidase)
- LPGAT1 (lysophosphatidylglycerol acyltransferase 1)
- MAP2K2 (mitogen-activated protein kinase kinase 2)
- MAU2 (MAU2 sister chromatid cohesion factor)
- MBNL1 (muscleblind like splicing regulator 1)
- MEIS3P1 (Meis homeobox 3 pseudogene 1)
- MELK (maternal embryonic leucine zipper kinase)
- MT1G (metallothionein 1G)
- MTERF3 (mitochondrial transcription termination factor 3)
- MTMR7 (myotubularin related protein 7)
- NBR1 (NBR1 autophagy cargo receptor)
- NCR3 (natural cytotoxicity triggering receptor 3)
- NPBWR2 (neuropeptides B and W receptor 2)
- NR0B1 (nuclear receptor subfamily 0 group B member 1)
- NR0B2 (nuclear receptor subfamily 0 group B member 2)
- NREP (neuronal regeneration related protein)
- NUDT21 (nudix hydrolase 21)
- NUSAP1 (nucleolar and spindle associated protein 1)
- OTOF (otoferlin)
- PHGDH (phosphoglycerate dehydrogenase)
- PIP4K2C (phosphatidylinositol-5-phosphate 4-kinase type 2 gamma)
- PKP3 (plakophilin 3)
- PMS2P5 (PMS1 homolog 2, mismatch repair system component pseudogene 5)
- PTBP2 (polypyrimidine tract binding protein 2)
- PTK2B (protein tyrosine kinase 2 beta)
- PTMA (prothymosin alpha)
- PTPN21 (protein tyrosine phosphatase non-receptor type 21)
- PTPRJ (protein tyrosine phosphatase receptor type J)
- RC3H2 (ring finger and CCCH-type domains 2)
- RER1 (retention in endoplasmic reticulum sorting receptor 1)
- SLC27A3 (solute carrier family 27 member 3)
- SMC1A (structural maintenance of chromosomes 1A)
- STXBP2 (syntaxin binding protein 2)
- TIAM1 (TIAM Rac1 associated GEF 1)
- TIMP2 (TIMP metallopeptidase inhibitor 2)
- TMEM258 (transmembrane protein 258)
- TNFRSF11B (TNF receptor superfamily member 11b)
- UBE2C (ubiquitin conjugating enzyme E2 C)
- UBE3B (ubiquitin protein ligase E3B)
- UBQLN2 (ubiquilin 2)
- VIPAS39 (VPS33B interacting protein, apical-basolateral polarity regulator, spe-39 homolog)
- ZNF512B (zinc finger protein 512B)
- ZNF586 (zinc finger protein 586)

Down-regulated or lower (119):
ACAA2, ACO2, ACOX1, ADM, AOX1, AP2S1, AP3S2, APC, APC2, APMAP, APOE, APOOL, AQP1, ARID5B, ARL4A, ASCL1, ASGR2, ATP6V0A2, ATXN2L, BCLAF1, BEND5, BICD1, BICD2, CALM1, CASP2,
CAST, CCDC30, CCDC33, CCDC40, CCT3, CD3E, CDC14B, CEBPE, CHD3, CHD8, CHKA, CHRNG, CLN3, CNTNAP1, COL8A1, COLGALT2, COPB2, COPE, COPS7B, COPZ1, CPSF7, CRYBB1, CUL4B, CYTH1, DAXX,
DCAF8, DCK, DCP1A, DCPS, DEGS1, DENR, DFFB, DHRS2, DKC1, DNASE1L2, DPM3, DPT, DRD1, DSCR4, DUSP3, EGFR, EHBP1, ELAVL2, EPHX2, EPS8L2, FMO2, GET1, GINS1, GNAT1, GTSE1,
HHEX, HLA-DMA, HTR2C, HTR3A, IER3, IKBKB, JMJD6, KDSR, KYAT3, LINC00574, LINC01565, LSR, MBOAT7, MYDGF, NALF2, NAV2, NOSIP, NOX1, NRF1, NUS1P3, OXA1L, PDLIM4, POP4, PTGS1, PTPRC,
PVRIG, PYY, RADX, RECK, SEC22B, SGF29, SIRT5, SNX13, SPAG7, STAT5B, TMEM230, TP53BP1, ZNF821, ZNF83, ZNF862, ZSCAN12, ZSCAN16, ZYX, ZZEF1
